Gene set: Tipiracil
Species: Homo sapiens
Database: Enrichr library Proteomics Drug Atlas 2023
Set type: proteins whose abundance changes after treatment with a compound
Resource: https://www.nature.com/articles/s41587-022-01539-0

Up-regulated or higher (144):
ELOC, MRPL53, CNTNAP4, IQCJ-SCHIP1, TRAPPC2L, APLP1, PPP1R2B, PDSS1, TPM4, RTN4R, ISCA2, UCK1, TCEAL8, UBE2L6, DALRD3, PIGL, RNF170, PPFIBP1, YAF2, RTF2, ZNF264, IFIT1, ZNF460, SLC71A2, ZNF623,
MRPL50, PFDN5, STK17A, ALKBH5, DPY30, SP100, MAGEB1, MTUS2, CERS4, PREX1, TRO, DAP, ATF6, CCDC170, RNF220, KLHDC10, ZNF776, MYL3, NUDT6, HERC6, ZNF594, F3, MTFR2, RPL15, CENPO,
RBM18, MED29, ARPP19, TFAP4, SZT2, YAE1, ZSWIM7, DKK1, SLC3A2, CCNI, DCBLD1, PAIP2, TTC1, SH3YL1, ZNF566, SP2, SLC12A8, BOLA2, SMO, NHP2, SELENOW, MSANTD4, PHPT1, SLC9B2, BCL2L12,
SLC25A38, USP37, FAN1, PTMA, PIP5K1C, GREB1, SPAG17, ZNF669, ZIC2, SDF2L1, COX7A2, TIMM13, MEGF9, PTPRU, SIKE1, UQCRH, LMLN, RAB27A, GABPB1, TMEM97, ABCB1, FXN, SLC20A1, BBS4, GUCD1,
OPA3, CHCHD4, REV3L, POLR2J, ZNF551, ABITRAM, USP31, AP1S2, CTDSP1, NUP62, GEMIN7, FOXJ2, TMSB10, TET2, NOP10, SSH2, SPATA33, CDK11A, ZDHHC23, MFAP3L, PARP8, DNAH14, CALM2, RBAK, BRF2,
PEX5, NEK3, JPT1, YRDC, ELOB, SUSD1, TLL2, NIPA2, MCFD2, LSM1, DDTL, DUSP6, SFI1, CSTF2, CGRRF1, CDCA4, TIMM8A, ARHGDIB, LYST

Down-regulated or lower (146):
ABCD1, ABHD15, ABHD18, ABHD2, ABHD3, ADAMTS14, ADAT2, AGFG2, ALKBH2, ANKRD36, APOBEC3G, ARFGEF3, ARHGAP22, ARL6IP1, ARL6IP6, ASB7, ATP6V1E2, ATXN7L3B, AZGP1, B3GNT3, BAHCC1, BDNF, BET1, BET1L, BMERB1,
CASP10, CBR3, CCDC117, CCND3, CCT6B, CDC14A, CDC42SE2, CDK10, CEMIP, CES2, CFAP410, CHN1, CKM, CLN3, COX11, COX16, CRLF1, CSNK1G3, CYB5D2, CYP24A1, DEPTOR, DGCR2, DLG3, DMWD, DOCK4,
DYNC2LI1, E2F4, F2R, FAM241B, FBXL14, FBXL17, FBXL8, FMNL1, FOXO1, FSIP2, FTL, GAREM1, GOLGA7, GRN, HAUS7, HERC3, IER2, IER3IP1, IGSF8, IL27RA, IP6K1, ITGB1BP1, ITPKB, KIFC3, KLHL23,
KMT2C, LAPTM4A, LRP11, LTN1, MACC1, MAD2L1BP, MFSD6, MIPOL1, MLH3, MOCS2, MPV17L2, MT1X, MTSS2, MZT2B, NAP1L1, NDRG2, NR1D2, NUDT14, OBSL1, ONECUT2, ONECUT3, PDIK1L, PIP, PLEKHG5, PMFBP1,
PNKD, POMGNT2, RAB3IP, RANBP17, RAPGEF1, RASSF1, RASSF8, RBPJL, REPS2, RITA1, RPL36A, SELENOK, SLC26A6, SPEG, STRIP2, SYTL4, TATDN2, TBX3, TCP11L2, TCTN1, TECPR1, TK2, TLR3, TMCC3, TMEM106C,
TNFRSF6B, TOB2, TPM1, TRAK1, TSPAN31, TTC31, TTLL4, TTYH3, UBE2F, USP18, UST, VASN, VAV1, VCPKMT, VEZT, YBX3, ZC3HAV1, ZFAT, ZFP36, ZNF280B, ZNF91
